# FZD5 knockdown 96h A375

Organism: Homo sapiens
Source: Enrichr library L1000 Kinase and GPCR Perturbations
Set type: genes differentially expressed after knockdown, knockout, mutation or overexpression of the named gene
Resource: https://clue.io/

Up-regulated or higher (300):
ABCA5, ABCD1, ACOXL, ADGB, ADRA1A, ADRA1D, AGL, AMH, ANKMY1, ANKRD34C, ANKRD36BP2, APC2, APP, ARB2A, ARMH3, ARSD, ASIC2, ASIC3, B3GALT1, B3GAT3, BBS9, BICRAL, BMP3, BTN2A1, C22orf46P,
C3orf18, C3orf36, C5, CA5B, CACNA1G, CACNA1I, CACNG5, CAPN11, CCDC177, CCDC57, CDH8, CDK5R1, CDKL2, CDY1, CEP112, CEP162, CEP164, CERNA1, CFAP410, CFAP43, CFAP68, CHRNA10, CIRBP, CNNM2, CNTN5,
COL4A3, COL4A4, COLQ, COQ8B, CREBBP, CRHR1, CROCC, CRYBB2P1, CRYGD, CUL7, CUL9, CXCL2, CYLC2, CYP2A7P1, DAGLA, DCAF1, DDR1-DT, DENND2A, DKFZP434C153, DMC1, DNAAF1, DNAH6, DNAH9, DNAI2, DOCK3,
DOP1B, DPY19L1, DRC11, DRC3, DTX3, DYRK1A, EDA, EGF, ELOB, EMX1, EPOR, ERC2-IT1, ERCC5, EZH1, FAABTP, FAH, FBXO41, FGF5, FLJ11292, FLJ13224, FN3K, FOXE3, GABARAPL3, GATD3, GCNT4,
GET1, GLI2, GNAT1, GNAT2, GNRH1, GPATCH8, GUCY1B2, H4C13, H4C7, HABP4, HCG4, HCG9, HDAC6, HECW1, HEXA-AS1, HPS1, HPSE2, HR44, HYDIN, IFNA16, IFNA2, IFNW1, IFT54, IMPG1, INPP5E,
INSIG2, KCNA2, KCND1, KCNH6, KDM3A, KDM4C, KEAP1, KHDC4, KIAA0753, KIDINS220, KLF8, KPNB1, KSR1, L3MBTL1, LINC03124, LOC100093698, LOC100130741, LOC100131298, LOC100287483, LOC100507164, LOC257152, LOC441204, LRIT1, LRRC1, LRRN2,
LRTM1, MAGEB3, MAGIX, MAP3K9, MAPK4, MBL1P, MCF2, MECP2, MIP, MRGBP, MSH4, MSRA, MST1, MST1L, MTNR1A, MTRF1L, MYH14, MYL9, N4BP2L2-IT2, NAGLU, NKX2-5, NOTCH1, NPAP1, NPBWR2, NPHP1,
NPHP4, NPVF, NPY2R, NR2E3, OPTN, OR11A1, OR1F2P, OR2F1, OR7E24, OTOF, P2RX2, PAOX, PBOV1, PCDH11X, PCDH11Y, PDE6B, PDE6C, PFKFB2, PFKL, PHKG2, PIK3R4, PIP5K1B, PKD1L1-AS1, PKDREJ, PLA2G2E,
PLA2G2F, PLA2R1, PLCH1, PMS2P4, POFUT2, PPARG, PPP1R14D, PPWD1, PRCP, PRND, PRO2964, PRPS1L1, PRR15L, PSG1, PTGDR2, PTH, PTTG2, RAB11FIP3, RAB40A, RASGRF1, RBKS, RBM10, RBM41, RBMY2FP, RFX3,
RIC3, RIPPLY3, RNF6, RPS13, RPS19, RXFP3, SCN2B, SEMA3D, SERPINB13, SH3BP2, SIGLEC8, SLC18A3, SLC1A6, SLC1A7, SLC24A1, SLC34A1, SLC9A3, SLC9A5, SMG7-AS1, SMNDC1, SNTG2, SNX13, SOX14, SOX30, SPATA6L,
SPIN2A, SPTB, SPTBN5, STAP2, STXBP5L, SUGP1, TAPT1, TAS2R14, TAS2R8, TAX1BP1, TBX1, TBX5, TCF25, TEX12, TGFB3, TLL1, TLL2, TMEM143, TMUB2, TP53BP1, TPSD1, TPT1, TREH, TRIM10, TRMT9B,
TSGA10, TSNAXIP1, TSR3, TTC12, TTC21B, TTLL3, UBR2, UPF3A, USP34, VENTX, VENTXP1, VPS13B, VPS41, VPS45, WFS1, WNT2B, WSCD2, ZC2HC1C, ZCWPW1, ZDHHC17, ZNF224, ZNF440, ZNF79, ZSCAN2, ZZEF1

Down-regulated or lower (300):
ABCB11, ABCF2, ADPRH, ADSL, AGFG1, ALOXE3, AMELY, ARF6, ARHGAP1, ARHGAP26, ARMC6, ARNT, ASB6, ATAD5, ATF7, ATG10, ATG13, ATXN7L1, AURKA, B4GALT2, B4GALT7, BCL2, BIRC5, BMP8B, BORCS6,
BORCS8, BPNT1, BRF1, C14ORF56, C2CD2L, CACNG4, CADM3, CASC3, CBFB, CCDC85B, CCDC9, CD81, CDC20, CDC25C, CDK13, CDK2, CEND1, CENPF, CHRD, CHTOP, CINP, CISD1, CLOCK, CMKLR1, CNOT4,
CNOT9, COQ3, COX10, CRHR2, CRYGC, CTSL, DBT, DCLK2, DCTD, DDIT4, DDX31, DESI2, DGCR5, DGKQ, DHX34, DIAPH1, DIMT1, DNAJC16, DNM1L, DOCK5, DPH2, DRD4, DSCC1, DTX2P1-UPK3BP1-PMS2P11, DUS2,
DUSP26, E2F4, EFNA2, EIF4EBP2, EVI5, EXTL1, EXTL3, FAM76A, FBXL18, FDPS, FGF16, FGF23, FGF6, FHL3, FKBP14, FKBP15, FKBPL, FOXC2, FOXL1, FOXP3, FRMD8, GK2, GLE1, GLRA1, GMEB1,
GNRH2, GPR31, GRIA3, GRIN2B, GRK2, GRK6, GRM8, GTF2A2, GTSE1, GUCA1B, H2AX, H2AZ1, HCN4, HCRTR1, HGH1, HNF4A, HRH2, HRH4, HSPA8, HTR3A, HTR6, HTR7P1, ICMT, IGH, IGHG1,
IL19, INO80D, ITFG2, ITPK1, JPT2, KANSL3, KAT5, KCNC4, KCNV1, KIF1A, KIF2C, KIR2DS5, KIR3DX1, KRT32, KRT35, KRT37, KRT84, KRTAP5-9, LDHB, LGALS13, LHX5, LIM2, LOC220077, LOC440792, LOC441601,
LOXL3, MAGEC2, MAS1, MASP1, MBTPS2, MECR, MEF2D, MFAP3, MIA2, MKRN2, MMACHC, MRPL19, MRPS14, MTAP, MTHFR, MTMR8, MTNAP1, MTNR1B, MVK, MYCBP, NCBP1, NDOR1, NECTIN1, NEK2, NEU2,
NEUROD4, NOP14-AS1, NPAS3, NRF1, NSD1, NUDT7, OPN1SW, OR12D3, OR5I1, OSGIN2, OTUD7B, P2RY1, PCDHB1, PCDHB11, PCNA, PGM3, PHTF2, PKD2L1, PKMYT1, PLA2G15, PLA2G3, PLK1, PML, PMS2P3, POLDIP3,
POLG, POLR3D, PPP1R3A, PRAMEF11, PRUNE1, PSPN, PTBP1, PTPN1, PTPN12, PYCR1, PYGO1, QSER1, RAB31, RALA, RARG, RBMXL2, RMND5B, RPH3A, RPL12, RPL23A, RPL30, RPL41, RPS12, RPS15A, RPS18,
RPS3A, RPSA, RREB1, RXRB, S100A5, S1PR2, SARDH, SCAND2P, SCARB1, SCMH1, SEC13, SEMA7A, SENP2, SERBP1, SH3GL1, SHH, SLC11A2, SLC25A40, SLC25A46, SLC35H1, SLC39A9, SLC44A1, SLC5A5, SLC6A6, SLITRK2,
SMAD9, SMIM2, SNRPB, SNU13, SNX6, SP1, SPRED2, SQSTM1, SSX5, STX17, SZRD1, TAS2R16, TAS2R4, TAS2R7, TBR1, TDP1, TFDP1, THAP11, TIAM1, TIMM50, TJP1, TLR6, TMPRSS5, TNNI3K, TOP3A,
TPSG1, TRBV10-2, TRIM46, TROAP, TRPC7, TTC23, TTPAL, TWF2, TYMS, UBE2D4, UBE2H, UBE2NL, USP22, VN1R1, WRAP73, YY1, ZCCHC4, ZFP64, ZNF335, ZNF35, ZNF384, ZNF41, ZNF471, ZP2, ZSCAN32
